CDC7 knockdown 96h PC3
Homo sapiens, Enrichr library L1000 Kinase and GPCR Perturbations

Set type: genes differentially expressed after knockdown, knockout, mutation or overexpression of the named gene
Resource: https://clue.io/

Up-regulated or higher (300):
SNAPC4, TBP, IL17A, QPCTL, FCGR1A, NDOR1, DRD3, IL3, SP3P, LRIT1, TPI1, CDH15, NLRP3, NPHP4, TP53AIP1, TTC21B, FGF21, EPB41, NIPAL3, EXOC6B, OR2F2, RFPL3S, MYF5, GCNT4, CACNA1E,
PRPS1L1, TBX4, MUC3A, EDA, TBC1D2B, TPT1, DRD4, SPTLC3, KCND1, NCLN, CYSLTR2, EIF2S2, TAS2R10, SPICE1, SCN7A, TAS2R14, OR7A17, INSL5, BAHD1, UBQLN3, RMND5A, HECA, VPS53, PBOV1, FAM204A,
ATXN2L, AVPR1A, VPS13C, APBB1, TAAR2, WIZ, CTAGE1, JAK3, RANBP3, CYTH1, NUP214, CSF3, ZNF556, WNT2B, PPIA, NPY4R, TRAF2, DBF4B, FKBP8, PLAGL2, MLNR, CTIF, OR2B2, OPRD1, KRTAP9-9,
SLC6A2, ETV3, GLRA1, DIAPH3, PIWIL2, CYTH3, OR2J3, GOLGA6A, OSBPL7, HS3ST3B1, CCDC9, CTDP1, CYLC2, RPL5, GLI2, IFNW1, VENTXP1, POLR2A, RAD21L1, ABCD2, PLSCR2, GRID2, SOCS3, TDRKH, MINK1,
POFUT2, TRGV5, IL22, IFNA10, TRIM46, COX6C, DYM, JPH2, PPARA, TNR, PLCH2, TNFRSF13B, SARDH, KCNC4, TRPV5, NEU2, UBR2, SEC14L3, RARS2, MAU2, RFX3, INE1, FASTKD4, WNT6, KRT19P2,
ELK4, IMPDH1, ZNF749, XCR1, SEMG2, CYSLTR1, SOCS1, GRIN2B, MGAT5, HNF4A, SENP3, IFNA16, STIM1, ZNF324, GDF11, AGRP, MLXIP, OR6A2, ITSN2, MYH15, SLC2A4, OR2B6, RBMY2FP, NEU3, SH2D3A,
NBR2, NCR3, NR2F6, VPS51, FLJ13224, KRTAP2-4, C14ORF56, ADAM29, SLC35C1, PDHA2, BOK, ULK4, ELL, TMEM74B, ASCL3, DRICH1, KNL1, RNF4, RRP1, MUSK, DNAH17, SYT12, KIF24, KCNC2, IRF4,
THAP9, PAK2, RPL29, BRS3, MECP2, DNAAF8, LPAR4, KLHL35, EEF1B2, ARFGEF2, RNF216, RNF6, SOX10, PKDREJ, KCNK7, THPO, GNAT1, SBNO1, WRNIP1, LZTS1, POU3F3, COL5A3, LDHAL6B, ADAM30, ADGRV1,
GTPBP10, TAX1BP1, DCAF4, SLC9A5, SIGLEC8, ADCY10, FAM135A, HIC1, TAS2R7, KIAA1654, ZNF154, TACR1, KAZN, L3MBTL1, CNPY4, HR44, ATP8B3, CCZ1, MTNR1B, AIPL1, ATXN3L, ZNF287, APBA3, SMOX, NPFFR1,
URB1, RPL7, FZD9, DNAH2, DKFZP434C153, GABRQ, AANAT, MASP2, AAR2, DSTYK, SMG6, PGK2, ZBTB5, MCF2, NFATC1, HOXA3, OR11A1, RPL10, GNRHR, NFKBIB, GPR25, HOXC5, RAVER2, H4C7, PDE6A,
PURG, FLJ11710, PRDM11, CRYBB2P1, CHRNE, SLC45A2, IMPG1, ZNF81, RAB6B, DLGAP4, MAP2K7, TSKS, ZIM2, ZBTB40, CACNA1C, LTB4R2, PARP11, PIK3R2, OTOF, DNM2, NHERF2, ASXL1, POLG, LOC79015, ZNHIT2,
ZNF385D, DRD2, LOC100505960, OR7A10, GNAT2, THRB, PHF14, AGFG2, SMNDC1, EIF3F, CYLC1, MYO7B, LOC729164, EIF1, RPS20, RAN, DKKL1, ATP6V0A2, GARNL3, GBX1, CDC14A, DELEC1, TUBA1B, PTPN1, LINC02249

Down-regulated or lower (300):
ABCC8, ABI2, ACTB, ACTG1, ACTL6B, ACTN3, ADAM20, ADAM22, ADAM5, ADARB2, ADRA1A, AKAP5, ANAPC13, ANK1, AP4M1, AP4S1, APTX, ARHGAP28, ASMT, ATP2B3, ATPAF2, B9D1, BLOC1S1, BMP8A, BTBD7,
BTC, C3orf36, CACNA1S, CACYBP, CATR1, CATSPERG, CDC25C, CDK5RAP2, CDKL2, CDKL3, CDKL5, CDY1, CEACAM3, CEP290, CFAP70, CHRNA6, CIB2, CINP, CLTA, CMKLR1, CNGB3, CNTNAP3B, COL19A1, CPAP, CRACDL,
CRYGA, CXCR6, CZIB, DDO, DELE1, DENND4B, DGKE, DHPS, DMC1, DNAJC28, DOK1, DUS4L, DUSP4, EDAR, EFCAB11, EFR3B, EIPR1, ELAC1, EMX1, ENOPH1, EPHB2, ERC2-IT1, EXOC1, EXOSC1, F2RL3,
FAM114A2, FAM86C1P, FARS2, FGD1, FKBP3, FOXC2, FOXRED2, FRMPD4, FZD5, GAD2, GAPDH, GEMIN7, GJA8, GLP1R, GNAO1, GP5, GPD2, GPR68, GRIP2, GRM1, GRM8, H2BC14, H2BC15, H4C13, HDAC3,
HFE, HMGB1, HNRNPA3P1, HNRNPD, HOXA2, HSPA1L, HTR3B, HTR5A, IFNA6, IFT25, IFT74, IGHD, IL18RAP, IMPG2, INO80D, INSRR, INVS, ITGB3, JPH3, KAZALD1, KCNAB3, KCNB2, KCNH6, KCNJ1, KCNK13,
KCNQ3, KIAA0586, KLF17P1, KLHL12, KLHL22, KRTAP1-3, LAMB4, LAP3, LATS1, LILRB3, LILRP2, LIMS3, LINC01963, LINS1, LOC100130331, LOC100131298, LOC100287590, LOC100294145, LOC51145, LRRC40, LY6G6E, MADCAM1, MAPK11, MBOAT7, MC3R,
MDM2, MEA1, MEP1B, MFAP3, MLH3, MMP16, MR1, MRPL28, MRPS18C, MRTFA, MSH3, MTMR10, MTMR7, MTNR1A, MYT1L, NAG18, NCKAP1, NEUROD6, NF2, NFU1, NFX1, NFYC, NKX6-1, NOL12, NOS1,
NPY2R, NRF1, NRXN1, NUDT2, NUDT21, NUP54, OAZ3, OR1A2, OR3A2, OR52A1, OSGEPL1, P2RX3, P2RY6, PAK5, PCDH11X, PCM1, PIGC, PIGO, PKNOX1, PLA2G3, PLAA, PLEKHG3, PLGRKT, POU2F3, POU6F2,
PPIAL4A, PPP1R3A, PRAMEF11, PRKAA2, PRKAG1, PRPH2, PRPSAP2, PRR3, PSMC1, PTTG2, QSER1, RAB27B, RABEP1, RALB, RASSF8, RASSF9, RBBP9, REG1CP, RFC1, RFXAP, RGP1, RGS12, RNF39, RPE, RPL24,
RPL3L, RPS3A, RPS5, RPS6KA6, RPS7, RRAGB, RUNX2, RWDD2B, RWDD3, SCCPDH, SCN2B, SCN8A, SEMA6C, SIGLEC5, SIGLEC7, SIRT3, SKP1, SLC26A10P, SLC39A1, SLC52A1, SMAD6, SNAPC5, SNW1, SOCS7, SPACA1,
SPATA6L, SPTB, SRR, STAM2, STUB1, SUCLG2, SYCE1L, SYN3, TACR3, TAF12, TAS2R4, TBR1, TBX1, TBX6, TCP10L3, TEX13A, TEX13B, TFDP3, THAP3, TMEM156, TRIP11, TSR3, TUBB7P, UBR7, UCP3,
USP2, USP27X, VIPAS39, VPS50, WASHC5, WDR25, WSCD2, YY2, ZBTB25, ZCCHC4, ZFP2, ZKSCAN3, ZKSCAN4, ZMYM6, ZNF132, ZNF197, ZNF223, ZNF253, ZNF460, ZNF484, ZNF821, ZNF839, ZNHIT3, ZSCAN12, ZSCAN32
